# CB-06-FE89_1uM

Organism: Homo sapiens
Source: Harmonizome dataset NIBR DRUG-seq U2OS MoA Box Gene Expression Profiles
Set type: drug perturbation
Association: gene-drug perturbation associations by differential expression of gene following drug perturbation
Measurement: gene expression by RNA-seq

Dose=1uM, 9,12-Epoxy-1H-diindolo[1,2,3-fg:3',2',1'-kl]pyrrolo[3,4-i][1,6]benzodiazocine-10-carboxylicacid, 2,3,9,10,11,12-hexahydro-10-hydroxy-9-methyl-1-oxo-, (9S,10R,12R)- (Novartis, 9981344)

Increased expression (84):
RPS5, PHGDH, EIF4EBP1, RPS15, DDIT4, SLC3A2, TIMP1, COX4I1, BLVRB, GNA12, SLC1A5, NT5DC2, RPL32, C12orf57, PYCR1, CDC20, TNNI3, ABHD14B, NUPR1, NDUFB4, VPS28, RPL18A, ATF4, HSD17B10, MRPL37,
RPL28, POLR2I, PCK2, UBL4A, FAU, TUFM, SSR4, TRIB3, ASS1, NDUFA3, CHAC1, SHMT2, IMPDH2, RPP21, GSTP1, ITGB5, PHPT1, NQO1, MYL2, FAAP20, NOP53, COX6B1, POLR2F, SCAND1, MZT2B,
RPS27, IFI27L2, LGALS1, DPM3, SDF4, KRT81, FSCN1, TRIM16, RUVBL2, BSG, COX8A, CCNB1, LY6E, SQSTM1, GRN, MYL9, PKMYT1, SLC25A6, FAM50A, NDUFA11, ECI1, CIAO2B, ODF2, PRAF2, LMNA,
PAFAH1B3, MRC2, KLF5, NDUFB7, ABHD14A-ACY1, SCARA3, SERPINH1, SNRPD2, GET3

Decreased expression (164):
KRT75 REXO2 CALM2 PDLIM1 DNAJB2 CALB2 MRPL14 MAB21L4 HNRNPA2B1 HNRNPD TPM1 CNN1 PSMD2 GLS2 MTMR12 TARDBP PIGH SRSF9 GTF2E2 SETD1A ID3 MTCH1 CNN3 P4HA2 PFDN1
TGFBI BZW2 VOPP1 APEX2 TFDP1 OXSR1 MRFAP1 MSMO1 EIF4G2 TPI1 RAB11FIP4 LAMTOR5 GPRC5A GTF3A NDN RTF2 EIF3I SRSF3 COX19 SYNGR3 MAPK1IP1L NEFL TMSB4X PPA1 KDM1A
SERPINE1 CAPN2 TM2D3 XRCC6 ERG28 SHQ1 MARCKSL1 CSDE1 WDR82 ARL4C ARL3 HNRNPAB DNAJA1 TMEM14A CPA4 SNRPG MGST1 C11orf58 TMED10 KRTAP2-3 RBM3 CHCHD2 TSPAN5 TUBB6 RPL27
FTSJ1 RPL34 COA1 ANXA2 S100A2 ACTG1 TPST2 PLPP4 MMADHC RTN4 LAYN SLC25A13 DYNLL1 IWS1 PGK1 EIF2S1 NSG1 EFR3B RPS23 CMSS1 ZNF207 HRNR PHLDA1 GP6 CTNNAL1
DYSF MTURN SLC4A11 IDI1 MTMR3 SH3BP5 NME7 SEPTIN8 OGA PSMD7 ANKRD40 MAGEC1 UBA2 S100A10 C14orf119 CLTC XAGE1A PCMT1 HERPUD2 SNX5 MAP1B C6orf89 RPP30 STN1 CLSPN
TAF7 SMIM12 CRELD2 COMMD6 ATP5PF RAB4B SH3BGRL3 GPN2 SAV1 KIAA1217 DDAH2 PRCC MAGED1 POLR2B WNT11 LDHA BNIP3 UQCRFS1 CMTM8 RNF7 PRDX1 LMCD1 TSLIG3A RRAS2 MRPL33
POLR1A HBP1 WNT5B PCID2 CDCA8 NPM1 LDHD ZMIZ1 OCIAD2 SDF2L1 KIF20B JPT2 EIF4E2 DPYSL3

Link: https://pubchem.ncbi.nlm.nih.gov/compound/9981344
